# CPC006 MCF7 6H-ym-155-0.31

Organism: Homo sapiens
Source: Enrichr library LINCS L1000 Chem Pert
Set type: genes differentially expressed after treatment with a drug or compound
Resource: https://clue.io/

Up-regulated or higher (52):
AASS, ACO2, ADRA2A, AKR1B1, AMDHD2, APBA1, ARID5B, ATP11A, ATP5F1D, BCAM, BCLAF1, C11orf71, CACNG4, CACNG5, CAND2, CAPN10, CARMIL1, CCDC59, CD40, CD44, CHD8, CLDN7, COIL, COL10A1, COL2A1,
COPZ2, DGCR11, EPOR, FAIM, FGF5, GPR107, GPR22, HNF4G, HOMER2, ITPR1, JPT2, KDM3A, KIRREL1, KRT31, LAP3, NPRL3, PRCP, PTK2B, REEP5, SH3BP5, SMNDC1, SORBS3, TG, UBQLN2, UGCG,
UTP14A, ZWILCH

Down-regulated or lower (35):
- HARS1 (histidyl-tRNA synthetase 1)
- BCR (BCR activator of RhoGEF and GTPase)
- COL8A1 (collagen type VIII alpha 1 chain)
- PLCB3 (phospholipase C beta 3)
- LYRM1 (LYR motif containing 1)
- DDB2 (damage specific DNA binding protein 2)
- ATP9A (ATPase phospholipid transporting 9A)
- H2BC8 (H2B clustered histone 8)
- JMJD7 (jumonji domain containing 7)
- DPM3 (dolichyl-phosphate mannosyltransferase subunit 3, regulatory)
- ACAA1 (acetyl-CoA acyltransferase 1)
- MNAT1 (MNAT1 component of CDK activating kinase)
- SSTR3 (somatostatin receptor 3)
- CENPC (centromere protein C)
- GAR1 (GAR1 ribonucleoprotein)
- CFLAR (CASP8 and FADD like apoptosis regulator)
- MELK (maternal embryonic leucine zipper kinase)
- SIKE1 (suppressor of IKBKE 1)
- BABAM2 (BRISC and BRCA1 A complex member 2)
- ERG28 (ergosterol biosynthesis 28 homolog)
- EEF1D (eukaryotic translation elongation factor 1 delta)
- SLC22A1 (solute carrier family 22 member 1)
- DOCK6 (dedicator of cytokinesis 6)
- RETREG2 (reticulophagy regulator family member 2)
- PPAT (phosphoribosyl pyrophosphate amidotransferase)
- COPS8 (COP9 signalosome subunit 8)
- RPL18 (ribosomal protein L18)
- PRB1 (proline rich protein BstNI subfamily 1)
- AKR7A3 (aldo-keto reductase family 7 member A3)
- CDC16 (cell division cycle 16)
- EML3 (EMAP like 3)
- RFC2 (replication factor C subunit 2)
- AFF1 (ALF transcription elongation factor 1)
- PLXNA1 (plexin A1)
- GABRA4 (gamma-aminobutyric acid type A receptor subunit alpha4)
